CPC006 HCC515 24H-ym-155-0.31
Homo sapiens, Enrichr library LINCS L1000 Chem Pert

Set type: genes differentially expressed after treatment with a drug or compound
Resource: https://clue.io/

Up-regulated or higher (124):
- GABRA3 (gamma-aminobutyric acid type A receptor subunit alpha3)
- HEBP1 (heme binding protein 1)
- CD244 (CD244 molecule)
- DIPK2B (divergent protein kinase domain 2B)
- ADRB3 (adrenoceptor beta 3)
- AASS (aminoadipate-semialdehyde synthase)
- BARX1 (BARX homeobox 1)
- ABCA6 (ATP binding cassette subfamily A member 6)
- HSD17B11 (hydroxysteroid 17-beta dehydrogenase 11)
- DCAF6 (DDB1 and CUL4 associated factor 6)
- HMX1 (H6 family homeobox 1)
- C5 (complement C5)
- EMG1 (EMG1 N1-specific pseudouridine methyltransferase)
- KIF5C (kinesin family member 5C)
- FERRY3 (FERRY endosomal RAB5 effector complex subunit 3)
- APOE (apolipoprotein E)
- CEP72 (centrosomal protein 72)
- EPHA3 (EPH receptor A3)
- COPZ2 (coat protein complex I subunit zeta 2)
- DERA (deoxyribose-phosphate aldolase)
- JPT2 (Jupiter microtubule associated homolog 2)
- STK10 (serine/threonine kinase 10)
- HEMK1 (HemK methyltransferase 1, mitochondrial release factors N(5)-glutamine)
- TCF3 (transcription factor 3)
- DLG4 (discs large MAGUK scaffold protein 4)
- C1QA (complement C1q A chain)
- NALF1 (NALCN channel auxiliary factor 1)
- DPYSL3 (dihydropyrimidinase like 3)
- GPR22 (G protein-coupled receptor 22)
- CHRNA9 (cholinergic receptor nicotinic alpha 9 subunit)
- CEP68 (centrosomal protein 68)
- CDV3 (CDV3 homolog)
- ZNF83 (zinc finger protein 83)
- ABCA4 (ATP binding cassette subfamily A member 4)
- CCDC25 (coiled-coil domain containing 25)
- GABRB3 (gamma-aminobutyric acid type A receptor subunit beta3)
- ACSBG1 (acyl-CoA synthetase bubblegum family member 1)
- CDC40 (cell division cycle 40)
- TCERG1 (transcription elongation regulator 1)
- NOP14-AS1 (NOP14 antisense RNA 1)
- TKFC (triokinase and FMN cyclase)
- ATP1B2 (ATPase Na+/K+ transporting subunit beta 2)
- SYK (spleen associated tyrosine kinase)
- TBC1D1 (TBC1 domain family member 1)
- ADRA2A (adrenoceptor alpha 2A)
- HTR5A (5-hydroxytryptamine receptor 5A)
- CCR9 (C-C motif chemokine receptor 9)
- EPS8L1 (EPS8 signaling adaptor L1)
- HLTF (helicase like transcription factor)
- CDKN1B (cyclin dependent kinase inhibitor 1B)
- ANP32A (acidic nuclear phosphoprotein 32 family member A)
- PHGDH (phosphoglycerate dehydrogenase)
- PKP3 (plakophilin 3)
- HIGD1B (HIG1 hypoxia inducible domain family member 1B)
- HIC2 (HIC ZBTB transcriptional repressor 2)
- NOX4 (NADPH oxidase 4)
- ARHGAP28 (Rho GTPase activating protein 28)
- HNRNPUL2 (heterogeneous nuclear ribonucleoprotein U like 2)
- PAX4 (paired box 4)
- ATP11A (ATPase phospholipid transporting 11A)
- CST8 (cystatin 8)
- NOSIP (nitric oxide synthase interacting protein)
- NPRL3 (NPR3 like, GATOR1 complex subunit)
- PGRMC1 (progesterone receptor membrane component 1)
- SYNGR3 (synaptogyrin 3)
- DDB1 (damage specific DNA binding protein 1)
- ALG8 (ALG8 alpha-1,3-glucosyltransferase)
- SH3BP5 (SH3 domain binding protein 5)
- HNF4G (hepatocyte nuclear factor 4 gamma)
- AKR1B1 (aldo-keto reductase family 1 member B)
- CBLL1 (Cbl proto-oncogene like 1)
- HSP90B1 (heat shock protein 90 beta family member 1)
- KIF2C (kinesin family member 2C)
- ABCA5 (ATP binding cassette subfamily A member 5)
- CAPN6 (calpain 6)
- AP1M2 (adaptor related protein complex 1 subunit mu 2)
- FAM149B1 (family with sequence similarity 149 member B1)
- RAD51C (RAD51 paralog C)
- C11orf71 (chromosome 11 open reading frame 71)
- CEP131 (centrosomal protein 131)
- PTK2B (protein tyrosine kinase 2 beta)
- CEACAM1 (CEA cell adhesion molecule 1)
- BAP1 (BRCA1 associated deubiquitinase 1)
- CENPS (centromere protein S)
- ACTG1 (actin gamma 1)
- APMAP (adipocyte plasma membrane associated protein)
- CTBP2 (C-terminal binding protein 2)
- CACNG4 (calcium voltage-gated channel auxiliary subunit gamma 4)
- CCDC30 (coiled-coil domain containing 30)
- CACNG5 (calcium voltage-gated channel auxiliary subunit gamma 5)
- STUM (stum, mechanosensory transduction mediator homolog)
- PRCP (prolylcarboxypeptidase)
- COPS3 (COP9 signalosome subunit 3)
- EZH2 (enhancer of zeste 2 polycomb repressive complex 2 subunit)
- FBXL12 (F-box and leucine rich repeat protein 12)
- ITGA7 (integrin subunit alpha 7)
- DICER1 (dicer 1, ribonuclease III)
- EBF2 (EBF transcription factor 2)
- GLP2R (glucagon like peptide 2 receptor)
- RAC2 (Rac family small GTPase 2)
- CDH3 (cadherin 3)
- FCGR2C (Fc gamma receptor IIc (gene/pseudogene))
- NUSAP1 (nucleolar and spindle associated protein 1)
- BRCA2 (BRCA2 DNA repair associated)
- HLF (HLF transcription factor, PAR bZIP family member)
- DNAI2 (dynein axonemal intermediate chain 2)
- TRIM13 (tripartite motif containing 13)
- IKZF5 (IKAROS family zinc finger 5)
- ATOH1 (atonal bHLH transcription factor 1)
- LAP3 (leucine aminopeptidase 3)
- ARHGEF3 (Rho guanine nucleotide exchange factor 3)
- PMM2 (phosphomannomutase 2)
- HEY1 (hes related family bHLH transcription factor with YRPW motif 1)
- AK2 (adenylate kinase 2)
- E2F2 (E2F transcription factor 2)
- MPC2 (mitochondrial pyruvate carrier 2)
- CD99 (CD99 molecule (Xg blood group))
- CCL25 (C-C motif chemokine ligand 25)
- HNRNPAB (heterogeneous nuclear ribonucleoprotein A/B)
- IKZF1 (IKAROS family zinc finger 1)
- HIGD2A (HIG1 hypoxia inducible domain family member 2A)
- AQP1 (aquaporin 1 (Colton blood group))
- REEP5 (receptor accessory protein 5)
- ASRGL1 (asparaginase and isoaspartyl peptidase 1)

Down-regulated or lower (159):
ABCC3, ABCD1, ABHD5, ACTB, ADAMTS2, ADCK2, ADD3, ADGRA2, ADGRB3, ADRA1A, AKR7A2, AKTIP, ALDH6A1, ANK1, ANK2, ANKRD13C-DT, AP3S2, APAF1, APOA1, APPBP2, APRT, AQP1, ARAP3, ARHGAP33, ARHGDIB,
ARMC8, ARMCX6, ASB1, ATP5MJ, ATP5PB, ATP5PD, ATP8B4, ATXN7L1, AURKA, BAD, BBIP1, BLOC1S1, BMAL1, BTN3A1, C2CD2, C3, CACNA1I, CACNA1S, CADM4, CALCA, CALR, CAMSAP2, CCDC28B, CCDC81, CCL22,
CCT3, CD320, CD47, CD81, CD84, CD86, CDC16, CDC27, CDH18, CDKL5, CES3, CHL1, CIC, CLDN9, CLEC7A, CLOCK, CLPX, CNIH1, CNOT4, CNTLN, COL10A1, COL18A1, COL4A6, COL5A1, COMT,
COPB2, COX11, COX7A2, CRYZ, CTNNA3, CXCL1, CYP2C9, DAP, DAXX, DCAF16, DCPH1, DEGS1, DENR, DKFZP434A062, DNAJB6, DNAJC1, DUSP3, EED, EGFR, EHD1, EID1, EIF4ENIF1, EIF5A, ELMO1, ERN1,
ETV5, EXOSC2, FBXW4P1, FGF18, FGFR2, FOLH1, FOXO4, FRAT1, FRAT2, GABBR1, GAS7, GDPD5, GPATCH3, GPM6A, GPR25, GPRASP3, GTF2A1, GTPBP4, H2AC8, HAVCR1, HBB, HESX1, HROB, IGF1R, IL16,
IQGAP1, ITFG1, ITGB5, JMJD6, KPLCE, LSR, MTCL1, NGRN, NRIP3, OXCT1, PCMT1, PHC1, PRKCI, PUF60, RPN1, RRN3, SMC4, SNX6, STAT5B, STX4, TEAD3, VAT1, VCP, VEGFD, ZC2HC1C,
ZNF274, ZNF787, ZNF79, ZNHIT2, ZNHIT3, ZNHIT6, ZSCAN12, ZSCAN16, ZYX
